# Ependymoma Ezhip K27M Like GSE124743 1

Organism: Mus musculus
Source: Enrichr library RNAseq Automatic GEO Signatures Mouse
Set type: genes differentially expressed between conditions of a GEO RNA-seq study

Up-regulated or higher (250):
C4b, Clip4, Flrt1, Slc12a2, Vgll2, Alcam, Shroom3, Stard5, Syde2, Pde3b, Enpp2, Padi2, H4c3, Hap1, Zdbf2, Spock2, Bst2, Fst, Btg2, H2ac25, Phf11d, Avpr1a, H4c12, Auts2, Rbpms,
Thsd4, Nova1, Mx1, Aplp1, Ivns1abp, Atf3, Prph, Plxna4, Ifit1, Cd55, H3c7, Sema3e, C3, Sipa1l2, H2-Q5, Angptl7, 4930523C07Rik, Pdgfc, Slit3, Scarb2, Tgfbr3, Perp, Ptgs1, Mbnl3, Megf6,
Ghr, Timp3, Pard6b, Rsad2, Cfh, Bhlhe40, Junb, Trim25, Lratd2, Enpp1, Ccser1, H4c2, Pkhd1l1, Slc4a4, Cavin2, Agap2, Atp8a1, H4c18, Esr1, Sfrp1, Isg15, Foxo6, Rasl11a, Zbp1, Gata4,
Stbd1, Rbm47, Hr, H2-Q6, Stk26, Tmem151a, Cadm4, Oasl2, Eepd1, Upk3b, Zfp518b, Podxl, Rras2, Tmem86a, Cdkn1a, Fosl2, Spry4, Or2y7, Gbp3, Ifitm3, Ccnd2, Dcn, Elavl2, Cd209c, Gvin2,
Ppp2r2b, Wt1, Il4ra, Myo1d, Cxcl10, Mical2, Plce1, Abca1, Fos, Rybp, Ptpn13, Ifit3b, Pde4b, Enc1, H1f1, Mybl1, RP24-560O24.2, Dennd5b, Gcnt1, Hook1, Rps6ka6, Tacc1, Trpc6, Arl4c, Znrf2,
Pcp4l1, Slc35g1, Etv5, Jun, Plag1, Xaf1, Cobll1, Atp1b1, Nfib, Iigp1, Peg3, Oasl1, St3gal1, Plekha7, Prex1, Pcdh7, H4c6, Oas2, Prag1, Tbc1d16, Btbd3, Vegfa, Qrfprl, Frmd4b, Ifih1,
H4c1, Sfrp2, Bnc1, H2bc27, Gas7, Creg1, Thbs2, Pmaip1, Myrf, Lrp2, Bend4, Jade1, Igtp, Dmxl2, H4c16, Tlnrd1, Arap2, Irf7, H4c14, Egr1, H3f4, Gas6, Prrg3, Arhgap18, Kif26b,
Exoc6, Mx2, Ppl, Aldh1a1, Myh14, Fam184a, H2-Q7, Ifit2, Hdgfl3, Lsamp, Pcdh17, Pim1, Srgap1, Pappa2, Dusp6, Tgm2, Gucy1a1, Ifi204, Gdf10, Pals2, Heph, Net1, Upk1b, Ifi27, Gabra1,
Popdc1, Ier2, Rhou, Usp18, Mtss1, Mylk, Spsb1, Sdc4, Fgfr3, Tnfaip3, Spp1, Parp12, Ddx60, Gja1, Sncaip, Prss23, H4c11, Pim3, Ezr, Lgr6, Ifit3, Ildr2, Hoxd13, Cxadr, Trabd2b,
H3c1, Tagap, Apol9b, Sema3d, Spats2l, Wwc1, Eps8, Hmga1, Kifc3, Cebpb, Greb1, Stat1, Apol9a, Pawr, Zfp185, Fosb, Kank1, Gata6, Socs2, Kcnd2, Gadd45a, Pgr, Sfmbt1, Cxcl14, Chst11

Down-regulated or lower (250):
Aacs, Abi3bp, Ablim1, Acly, Acta2, Adam10, Adam23, Adamts5, Adamts1, Adamtsl4, Adgra2, Adgrg6, Akap12, Aldh1l2, Alx4, Amot, Antxr1, Anxa2, Anxa5, Apbb1ip, Aplp2, Arhgap31, Arsb, Asah1, Asph, Aspn,
Atp6ap1, Basp1, Bgn, Bmp3, C1qtnf6, Camk2d, Capn6, Cbr2, Cd109, Cd248, Cd34, Cd44, Cdkn2a, Clmp, Cnn2, Cnn3, Col11a1, Col12a1, Col1a1, Col1a2, Col3a1, Col5a1, Col5a3, Col6a3, Col8a1,
Crabp1, Cspg4, Ctsa, Cxcl12, Cyb5r3, Cyp1b1, Cyp51, Dclk1, Ddr2, Deptor, Dhcr24, Disp1, Dlc1, Dnajc13, Dpysl2, Ebf1, Ecm1, Efemp1, Ehd2, Elovl6, Enpep, Epha7, Fads1, Fads3, Fam110b,
Fam114a1, Fasn, Fat4, Fbln5, Fbn2, Fdft1, Fdps, Fkbp9, Flt1, Foxg1, Fstl1, Fxyd6, Gba1, Gnai2, Golgb1, Gpc4, Gpc6, Grb10, Grn, Gsc, Gsn, Gstm1, Gucy1a2, Hmgcr, Hmgcs1,
Hs6st2, Hsd17b7, Dap, Idh1, Idi1, Igf2r, Igfbp5, Igsf10, Insig1, Itm2a, Jag1, Jcad, Kank2, Kctd12, Kdelr2, Kdelr3, L3mbtl3, Lama2, Lama4, Lamb2, Lamp1, Lasp1, Ldlr, Loxl1, Loxl2,
Lpar4, Lpin1, Lrrc17, Lss, Mab21l1, Maged1, Map1b, Map2, Map4, Ebf3, Marcks, Masp1, Mbnl1, Mfsd1, Mid1, Mmp14, Mmp2, Mrc2, Msmo1, Mvd, Mvk, Myadm, Myh9, Myo1e, Myof,
Nfia, Nfix, Nid1, Nktr, Notch3, Npc2, Npr3, Nptn, Nrk, Nsdhl, Nsg1, Ntn1, Olfml2b, Olfml3, P2rx4, P3h1, P4hb, Palld, Pbxip1, Pcdhb22, Pclaf, Pcolce, Pcyt2, Pdgfrb, Pdia5,
Peak1, Peg10, Plec, Plekho2, Ccn3, Postn, Prelp, Prrx1, Ptn, Ptprm, Ptx3, Pxdn, Pmp22, Rcn1, Rdh11, Robo1, Rspo2, Rtl3, Runx1t1, S100a11, S100a4, S100a6, Sc5d, Scarb1, Scd1,
Scd2, Scpep1, Sdc2, Sdc3, Sec23a, Sec24d, Septin11, Septin5, Serpinf1, Serpinh1, Sesn3, Sgcd, Sh3kbp1, Sh3pxd2a, Sim2, Six1, Slc38a4, Slc5a3, Slc7a2, Slit2, Acat2, Sorcs2, Sparc, Sqle, Srebf2,
Stt3a, Svep1, Svil, Tagln, Tbx5, Tenm3, Timp2, Tnc, Tpbg, Tpm1, Trhde, Tshz1, Ttyh3, Tuba1a, Ugcg, Unc5c, Vgll3, Vim, Wls, Zfhx3, Zfhx4, Zfp521, Zfpm2, Zfyve26

Study: GSE124743
